Compound: celecoxib
Species: Homo sapiens
Database: DSigDB
Evidence: expression signature from Connectivity Map microarrays

Up in MCF7 cells (24):
H3C12, S100A8, AKIP1, CHAC1, FOS, H3C10, H3C2, H3C8, H3C3, MAFF, H3C6, H3C11, KLF6, JUN, DDIT3, EGR1, ATF3, BHLHE40, NUAK2, H3C4, H3C1, H3C7, SLC7A11, DDIT4

Down in PC3 cells (2):
LINC00273 RPS11
